# PGPEP1

Organism: Homo sapiens
Source: CM4AI KOLF21J CRISPRi Gene Perturbation Atlas, Harmonizome

Up-regulated genes (240):
A1CF, ABCA4, ACVRL1, ADTRP, AGO1, AIFM3, ALDH3B1, ALK, AMHR2, APOA2, APOBEC4, AQP7, ARHGDIB, ARL13A, ARL14EPL, ATG16L1, ATXN7, BHLHE41, C1QL4, C22orf42, C6orf120, CABP7, CACNG3, CAMK2A, CARD18,
CASP4, CAV3, CAVIN3, CCDC177, CCDC7, CCL17, CD8A, CEACAM8, CER1, CFHR1, CHI3L2, CHRNA6, CHRNE, CHTF18, CIMIP6, CLDN16, CLDN2, CLIP4, CNGB1, COA5, COQ3, CPNE6, CPO, CPT2, CRISPLD2,
CRTAM, CTXN2, CX3CR1, CXorf58, DCST1, DDX1, DDX39A, DIO3, DIRAS3, DLX3, DNAAF6, DNAI7, DNAJB13, DSPP, ELOVL1, ELSPBP1, EME2, ERICH6B, ESPNL, EXTL1, FAM240A, FAM240C, FAM3D, FCER1G, FCGR2B,
FIS1, FNDC8, FOXD1, FREY1, GAD2, GADD45A, GAL, GC, GCK, GJB3, GJB6, GJD2, GLYAT, GNAT3, GOLGA8N, GP1BB, GPR173, GPR50, GPR83, GPR87, GRXCR1, GSTT2B, GUCA1C, H2BC3, H3C14,
HAS1, HBA1, HEATR9, HRH1, HSPB6, IL1B, IL32, IL40, IRAK3, IZUMO3, KCNK9, KCNN4, KCNS1, KIF12, KNOP1, KRT86, KRTAP5-9, LACTB2, LCN12, LCP2, LGR5, LINC02798, LMNTD1, LOC122455340, LRRN3,
MAB21L1, MAGEB2, MAL, MAP3K3, MEPE, MEX3B, MFAP1, MFAP5, MISP, MMP13, MOGAT3, MPHOSPH8, MRGBP, MROH6, MT2A, MUC16, MYL4, MYL6B, NDRG1, NDUFAF7, NHERF4, NR1D2, NUP43, NXPH3, OPRM1,
OR52A5, OR5A1, OR5AN1, OR7D2, OTP, PCDHA2, PCDHB11, PDIA2, PEAR1, PITX2, PLA2G4D, PLK5, POFUT4, POTEI, PPDPFL, PRAC1, PRDM7, PRMT6, PRR29, PSENEN, PSMB1, PSMB5, PSORS1C1, RAC1, RBIS,
RBP4, REELD1, RIN1, RNF17, RPA4, RPL24, RPP30, RTBDN, RTP1, RTP3, SAA1, SEMA6C, SEPTIN7, SERAC1, SERPINE3, SGCA, SH2D7, SLC22A1, SLC22A9, SLC25A41, SLC25A52, SLC36A2, SLC71A2, SLC9C2, SLITRK1,
SMIM17, SNRNP35, SNRPC, SNX13, SPATA22, SPATA9, SPMIP10, TCF23, TERT, TGFBR2, TMEM147, TMEM270, TMEM31, TMEM45B, TMEM50A, TMEM72, TMEM87B, TMPRSS11A, TMPRSS4, TPH1, TPPP2, TRABD, TRAPPC5, TRIM55, TSPAN32,
TTC16, TTC9B, TTLL9, UCN2, UCP1, VCX, VPREB3, VSTM2L, WDR4, WFDC12, ZFAND6, ZFPL1, ZNF680, ZNF761, ZNF880
